Gene set: CPC020 PC3 24H-diflunisal-10.0
Species: Homo sapiens
Database: Enrichr library LINCS L1000 Chem Pert
Set type: genes differentially expressed after treatment with a drug or compound
Resource: https://clue.io/

Up-regulated or higher (14):
- KAT7 (lysine acetyltransferase 7)
- BBS4 (Bardet-Biedl syndrome 4)
- HOXA11 (homeobox A11)
- LOC220594
- DDB1 (damage specific DNA binding protein 1)
- PPID (peptidylprolyl isomerase D)
- ARL6IP4 (ARF like GTPase 6 interacting protein 4)
- CRHR2 (corticotropin releasing hormone receptor 2)
- ATF7IP (activating transcription factor 7 interacting protein)
- PRY (PTPN13 like Y-linked)
- LIMCH1 (LIM and calponin homology domains 1)
- TSR3 (TSR3 ribosome maturation factor)
- AHNAK (AHNAK nucleoprotein)
- KHDRBS3 (KH RNA binding domain containing, signal transduction associated 3)

Down-regulated or lower (31):
- ABCC6 (ATP binding cassette subfamily C member 6)
- TEAD3 (TEA domain transcription factor 3)
- FFAR2 (free fatty acid receptor 2)
- BECN1 (beclin 1)
- ADCY9 (adenylate cyclase 9)
- E2F2 (E2F transcription factor 2)
- DTX2 (deltex E3 ubiquitin ligase 2)
- TMEM109 (transmembrane protein 109)
- FOXN3 (forkhead box N3)
- MAGOHB (mago homolog B, exon junction complex subunit)
- SUGCT (succinyl-CoA:glutarate-CoA transferase)
- PEX11A (peroxisomal biogenesis factor 11 alpha)
- MTCL1 (microtubule crosslinking factor 1)
- ALDH7A1 (aldehyde dehydrogenase 7 family member A1)
- HNRNPH2 (heterogeneous nuclear ribonucleoprotein H2)
- TNFRSF21 (TNF receptor superfamily member 21)
- COPS8 (COP9 signalosome subunit 8)
- ADM (adrenomedullin)
- TBC1D1 (TBC1 domain family member 1)
- DDX19A (DEAD-box helicase 19A)
- NPRL2 (NPR2 like, GATOR1 complex subunit)
- CHEK1 (checkpoint kinase 1)
- JMJD7 (jumonji domain containing 7)
- ARHGEF18 (Rho/Rac guanine nucleotide exchange factor 18)
- DLEC1 (DLEC1 cilia and flagella associated protein)
- COPS7B (COP9 signalosome subunit 7B)
- ADAM17 (ADAM metallopeptidase domain 17)
- PIN1 (peptidylprolyl cis/trans isomerase, NIMA-interacting 1)
- ANK2 (ankyrin 2)
- ABCC8 (ATP binding cassette subfamily C member 8)
- LIN7A (lin-7 cell polarity scaffold A)
